Organism: Homo sapiens
Source: Enrichr library Drug Perturbations from GEO
Set type: genes differentially expressed after treatment with a drug or compound
Resource: http://www.ncbi.nlm.nih.gov/geo/

Up-regulated or higher (276):
ABI3BP, ACAN, ADAM19, ADAMTS15, ADAMTS17, ADARB1, ADD3, ADGRL3, ADHFE1, AHCYL2, AHNAK, AIF1L, AKAP7, ALCAM, AMOTL2, AMZ2P1, ANGPTL7, ARHGAP24, ARHGEF3, ARMC9, ARSL, ASAP2, ASPA, ATF3, ATL1,
ATP7A, BEND6, BEST1, BMF, C12orf60, C12orf76, C1orf198, CA8, CABLES1, CCDC126, CCDC146, CCDC80, CCDC92, CCL2, CCN3, CD36, CD9, CDH7, CDKL5, CELF2, CELSR2, CERS4, CERT1, CHN1, CHST3,
CMTM5, CNTN1, CNTN6, COBL, COL5A2, CPT1A, CRYAB, CRYL1, CYFIP2, DACT1, DCT, DEFB134, DEPP1, DIP2B, DLX5, DNAJB5, DOP1B, DPYSL2, DPYSL3, DUSP22, EDIL3, ENOX1, ENTREP1, EPAS1, EPB41L4A,
ETNK2, ETS1, EVI2A, FAM53B, FAT4, FBXL7, FGD4, FGFBP2, FGL2, FHDC1, FIGN, FLRT1, FMO4, FOSL2, FOXD3, FOXN3, FSTL5, GALNT3, GASK1B, GJA3, GRAMD2B, GRB14, GTF2A1L, GTF2IRD2B, GYG2,
H4C8, HABP4, HDAC9, HMOX1, HPGD, HSPA12A, HSPB8, HTR2B, HYCC1, IFITM10, IFT81, IL24, IL34, INSC, IQGAP2, IRAK4, ITGA2, JAKMIP2, JUN, JUP, KAT2B, KCNJ13, KCNMB4, KCNS3, KEL,
KLF11, KLF13, KLHL24, LBH, LGR4, LINC00518, LOC645195, LPAR1, LRRC75A, LRRC8C, LRRTM4, LSAMP, LURAP1L, LYST, MAF, MAGEL2, MAN2A2, MAPK10, MATN2, MCC, MEF2C, MEGF9, MFAP3L, MIR15A, MIR503,
MIR503HG, MLANA, MMP19, MOB3B, MOXD1, MPPED2, MPZ, MR1, MTUS1, MYO3B, NAALADL2, NAV2, NAV3, NFKBIA, NGFR, NIBAN1, NKAIN4, NREP, OLFM2, OLFML2A, OLFML2B, OR2W3, OTOL1, P2RX7, PARD3B,
PARD6B, PAX3, PCDHB10, PCDHB11, PCDHB12, PCDHB13, PCDHB14, PCDHB15, PCDHB18P, PCDHB5, PCDHB7, PCDHB8, PCDHB9, PDE5A, PDZRN3, PER3, PGM2L1, PIK3C2B, PIK3IP1, PIR, PITPNM2, PKIA, PKNOX2, PLA2G6, PLEKHA1,
PLPP1, PLXNB1, POPDC1, PPARGC1A, PPFIBP2, PPM1L, PRELP, PRKD1, PRUNE2, PTPN21, RAB30, RALGPS2, RASSF4, RCBTB2, RCN1, RERG, RFTN2, RHOBTB1, RNF122, RNF19B, RUNDC3A, SEMA3C, SEMA3D, SEMA6A, SERAC1,
SESN3, SGCD, SH3D19, SHC4, SIPA1L2, SLC23A2, SLC30A4, SLC35F1, SLC8A1, SLC9A9, SNN, SORT1, SOX4, SPATA7, SRPX2, ST6GALNAC2, STK32A, STX7, STXBP6, SYNE3, SYT11, SYT14, TCN1, TFAP2A-AS1, TGFBR2,
TIAM1, TLN2, TMEM117, TMOD1, TMOD2, TMTC2, TNS3, TOX, TP53I3, TP53INP2, TPCN2, TRAK1, TRIM16, TRPM3, TSC22D3, TSPAN15, TTLL7, TYRP1, UBD, YPEL1, ZEB2, ZMAT3, ZNF280A, ZNF536, ZNF608,
ZNF713

Down-regulated or lower (323):
SH2B3, CSGALNACT1, ADAMTS1, SPATS2L, ATP11A, SLC2A1, MOSMO, B3GNT7, MLKL, CSPG4, PDE3A, IGFBP3, PDLIM4, CHSY1, ANKRD35, PPAT, PTHLH, TMT1B, ERRFI1, ST8SIA5, CHAMP1, HCN1, MCM10, STK17A, CDC45,
MAN1A1, MYC, LMCD1, PLN, KCNN4, GALE, UNC13A, LIF, VTRNA1-3, DLGAP1-AS1, FLRT2, KIF20B, ANKRD36BP1, MIR622, MOCOS, RSAD2, ADAT2, FAM180A, HIVEP3, MMP1, HGF, PDSS1, STATH, TIAM2, WDR76,
SERPIND1, ZEB1, C1QTNF3-AMACR, ITIH5, MCM4, FGFRL1, SLC25A37, LRP8, POLE2, MAD2L1, OLIG2, SFXN1, ANGPT1, CX3CL1, FASN, RPL22L1, PFKP, IL1B, LONRF2, SFXN2, LANCL3, GEM, STC1, LINC00326, BAIAP2L1,
AMD1, CDCA7, FANCL, EWSAT1, MINPP1, SLC35F2, PMAIP1, EGR1, CST1, CCN2, MANSC1, CPN1, LINC00189, RWDD4, POLR1B, SLC7A11, FCGR2A, NETO2, SLC45A2, GINS2, EFNA5, PNP, TLR4, RLBP1, UCK2,
FRMD4B, PAPSS2, CYP24A1, TBC1D4, PHLDA2, PLCB4, NPAS2, CDC25A, ANO4, ARHGAP20, DCSTAMP, SLC26A2, FABP5P3, SOBP, B3GNT5, FAM216A, RNF157, NT5E, KCNQ5, EBF1, PDK1, POLR3G, HTR7, TFRC, DNMBP,
SNORD58A, MUC13, CDKN2B, EIF4EBP1, IL11, SIX1, EYA4, CNTRL, RRP12, NOL6, RAD51AP1, CDC6, CCNE2, AK4, H1-5, PHC2, TRIB1, CD200, TNFAIP6, SYTL5, ANGPTL4, H1-1, ANKS1A, PHACTR2, LOXL4,
ITGA10, TRIM51, MCM5, GRAMD1B, KCNG4, CTPS1, SLC43A3, CENPK, PCDH9, LEF1, CEP70, EYA1, SPRY4, DTL, MRTO4, DUSP6, DKC1, GPR37, AGMO, DSCC1, SH2D2A, CDK14, CLSPN, SUCNR1, RGS5,
ERCC1, LRRC17, TICRR, SLC20A1, CORO2B, MIMS1, ITPR2, CRIM1, KRT18, SLC6A15, CTHRC1, HERC5, CDCA5, SMAGP, HK2, FST, XRCC2, SEMA7A, ORC1, PFKFB4, PVR, DUSP5, MRGPRX4, TMEM229A, GPAT3,
PLEKHH2, RELL1, LRATD2, CHRNA6, FAM222A-AS1, TMC7, ARHGAP6, GEMIN4, SERPINB2, NOC3L, DHCR7, HEG1, TEX30, ITGA9, HMGA2, C3AR1, ADM, SLC7A1, SNORD78, CDK1, MAP3K5, NTS, RAB17, SNX1, FAM107B,
CXCL10, CEACAM1, SPRY1, SLC25A15, CARD16, NOLC1, CXCL8, FAM86C1P, ACTN1, CEMIP, HPRT1, TNFSF13B, FAM131B, NTRK1, DOT1L, STAMBPL1, P3H2, AREG, ABHD17C, SLC27A3, JAG1, SFXN4, RDH8, TLCD1, SHROOM3,
FRMD8, RASA2, PDE3B, SNAI1, H2BC3, SPRY2, CXCL11, PTGS2, ANKRD29, SULT1B1, BAMBI, SHISA2, TESC, ST3GAL1, CCND1, AQP3, INPP5F, ACP3, RAPGEF4, SNORD4A, BLM, GBE1, STIL, HOXB9, TAFA2,
ACTBL2, ITPRIP, LONRF3, IER3, INHBA, PTX3, RRM2, MTHFD2, LPL, ETV5, RANBP1, LRGUK, NME1-NME2, GPR4, EGR3, SNORD79, NIPAL1, SEMA3A, ARHGAP29, NMI, ETV4, LDLR, SERPINB10, TMEM158, ADAMTS6,
TM4SF19, MFSD2A, H2BC14, LXN, SLC16A6, RIN1, ELOVL6, EXO1, KIAA0040, ADAMTS9, TRAF1, APLNR, TGFA, DDIAS, MRGPRX3, COTL1, TGM2, CRLF2, DIAPH2-AS1, MGST1, TM4SF1, UCN2, SLC24A3

Gene set: PLX4032 DB05238 human GSE50649 sample 2558
Study: GSE50649
